# Ksdm1B Role Ewing Sarcoma GSE126275 1

Organism: Homo sapiens
Source: Enrichr library RNAseq Automatic GEO Signatures Human
Set type: genes differentially expressed between conditions of a GEO RNA-seq study

Up-regulated or higher (250):
ZSCAN31, EPRS1, CEP55, PRKAB2, NIBAN1, GFPT1, MT-CO2, AC243687.1, RP11-574M7.1, ADAMTS1, CHAC1, PADI2, JKAMP, GLG1, ADGRG4, ELOVL5, TFPI2, RGS9BP, SLC7A3, FCGR1BP, DDIT4, NR4A1, DUT, HSD17B12, KLF2,
IL21R, DHCR7, TMED7, GOLT1B, MIPEP, H2BC26, MAGEH1, TGFBR1, GPT2, NUP50, SEMA3C, HSPA13, P3H3, ERO1B, NARS1, REST, ATP5MC3, BBX, AARS1, PYGL, ZFP36, UCHL5, PCMTD1, NFKBIZ, ABCB6,
KDM1B, QSOX1, MT-ND2, SAT1, SARS1, PPOX, TMED5, MGST1, CLSTN3, ODAD4, HIBADH, PRKAR1A, KLHL24, ULBP1, SIL1, AGRN, GPD1L, FOS, ACAP2, FFAR3, JUNB, INTS4P1, EIF4EBP1, TSEN15, CRYBA1,
SIAE, MARS1, FOSB, ABC7-42404400C24.1, COX7A2L, ASS1, AKNA, TRIB3, RASA2, MT-CYB, RP11-196G11.1, TFB1M, SLC44A1, DHX58, ACSL4, TMEM35B, INHBE, PNPLA8, F2R, CASP1, CARS1, FOXJ1, BMPR2, WDR54, AL049829.1,
PCK2, SLC67A1, LINC03040, IRF1, MT-ND4L, CFAP210, PTCH2, CYP51A1, TMEM187, EIF1, CCN1, STYX, EXPH5, OSR2, SOCS3, YOD1, SLC1A4, MT-ND1, BTG2, SLC33A1, PYCR1, PSPH, CLIC4, EPHA3, PPT2-EGFL8,
LGALS1, RHOB, B3GNT2, CCDC117, JRKL, KLF6, GLCE, SPOPL, C5orf15, RP11-211G3.2, KLHL15, ZNF678, GOT1, CARNMT1, MTATP6P1, ROCK1P1, TUBB2B, IFI27L1, SLC39A10, NPTN, MAPK1, PXT1, HLA-V, TMEM64, JUN,
NEK7, WARS1, YARS1, MT-CO3, RP11-452K12.6, ERP29, CTC-554D6.1, TMTC3, TSEN15P2, CAV1, RP11-462D18.2, ARL6IP1, SPATA31G1, HMGCL, MT-ND6, C19orf73, SGMS2, SQLE, CTH, LRRC23, TUBB4B, SLCO4C1, BBIP1, MT-ATP8, GPAA1,
GPATCH2, CDC50A, MT-ATP6, GPR180, CCN2, EBP, EGR1, PSAT1, GARS1, SACK1A, PTGS2, HERPUD1, BET1, DCBLD2, MSH5, DCP2, FDPS, RPS9P1, NECTIN3, SLC10A1, EGFL7, ICAM4, SLC39A14, ATF3, MOGAT3,
HSPA5, TUBA1A, MT-CO1, DNAJB9, MT-ND4, MT-ND5, TRIM34, DCUN1D1, SNTB2, ARMCX2, RP11-119H12.4, RHEBL1, PABIR2, ASNS, HSP90AA1, SLC4A7, UBE2D3, RMND5A, TMX3, SWAP70, CIMIP2A, IDI1, CXCL8, KLF4, PDCD4,
RPL3, BTN3A1, TARS1, KLHL28, ATF5, JDP2, USP53, DUSP1, ALDOA, TMEM107, NR4A2, H3C4, OGA, KRTAP4-16, PPP2R1B, CCNL1, ESYT1, ALDH1L2, TRAM1, H1-10, SHMT2, DEPP1, VMP1, MTHFD2, CDC42SE2

Down-regulated or lower (250):
SLX4IP, ZSWIM6, ATP1A3, GLIS3, RTN2, TRIM44, GNG4, CTC-459F4.6, BNIP3P11, SPR, TUBA4A, DUSP26, OLFM1, TFAP2B, COL5A3, SNCAIP, GPRIN1, FAT3, MYD88, TAFA2, DTX3, ISM1, ALX4, ZNF583, CTBP2P6,
ARHGDIB, CNN2, NHSL2, CNMD, GLIPR2, SYBU, DNAI3, GPX7, RAP1GAP, CRMP1, SEZ6L, TEX36, ITGA9, BICDL1, PDGFD, DAPK2, CCDC169-SOHLH2, SLC35D1, KLHL42, SYT14, ETV6, SNAP25, DNAJA4, CMPK1, CH17-431G21.1,
MAPK8IP2, RUNDC3A, FAM184B, VPS35L, NSG2, STK38, SENP3-EIF4A1, SLITRK1, CHPF, RAB39A, SUV39H2, TUB, ENOX1, PCLO, PAK6, RAPGEF1, GNA11, CPLX1, GUCY1A2, HARS1, CRYBA2, STMN3, RFLNB, FBXL16, CHRNB2,
RTL5, BHLHE22, ULK3, SCG3, TMEM151B, BCL9L, NT5C2, FMOD, AP3B2, ONECUT2, SPIRE2, MAPK8IP1, DDR1, RP11-45M22.4, TRIM62, ARHGAP10, PCSK2, LYPD6B, SLC8A2, MDK, NMB, SYT4, ZNF416, RAB3C, ZNF334,
RIMS1, KCNQ2, BEX1, CADM2, SNX15, NACC1, SEZ6L2, DCHS1, FNDC5, PRKAB1, LOXL1, TSPAN9, TMEM198, NF2, ASAP1, ZDHHC18, B3GALNT1, CHGB, CTB-25J19.1, CLMP, PTPRR, NEFM, TATDN2, CCNJ, HCN2,
CIPC, ARMH1, IGFBP4, PARM1, RUNX1T1, GDAP1, UNC5A, PCSK1, CPLX2, JADE2, NALF2, PCDH8, SCN8A, NRBP1, SYN1, SMG7, SLC18A3, UBE2F-SCLY, GFRA2, LRRK2, MRC1, MMP24, TENM4, ZNF777, INA,
KIF26A, FSTL5, IGF2BP1, ZNF747, GP1BB, SMAD6, PAX5, GOLGA7B, DTX1, SYP, SYT6, SYCP1, PRDM11, AOX1, AL022397.1, CAB39L, SCX, CEP15, MANEAL, EVX2, CAMKV, TGFA, TK2, RP1-127B20.4, DLG5,
CLMB, ACTL6B, POU4F2, CAMK2N2, RP11-144O23.8, FZD9, CHGA, STS, GAPT, BSN, WI2-1896O14.1, ADRA2C, UPF1, POLR2A, NPY, HNRNPKP3, CCDC9B, DRD2, CNRIP1, PDE3B, RHOJ, VSTM2L, GCNT4, ELOVL2, TSPAN2,
AFM, CNN1, CPNE4, VAV2, PKDCC, SYNDIG1, CTC-435M10.3, JPH3, PHYHIPL, TDO2, AADAT, NETO1, AC124312.1, ZNF703, ADAMTS16, AKR1E2, AC004076.7, PENK, CTC-487M23.8, PHF21B, MDGA1, RILP, PHF2P2, MTMR9, TRAF3IP2,
PSTPIP2, MXRA5, MEOX1, LIMD2, ARHGAP42, TMEM145, SEZ6, NPEPL1, XKR4, TOP1, NPIPA5, SARM1, MYO1D, CRABP1, TRAV13-2, SHISA6, NSMAF, CNTFR, PATZ1, NEFH, AC255361.1, TMCO4, CELSR3, DAB2IP, PKHD1

Study: GSE126275
